Organism: Homo sapiens
Source: Enrichr library LINCS L1000 Chem Pert
Set type: genes differentially expressed after treatment with a drug or compound
Resource: https://clue.io/

Up-regulated or higher (39):
- NOTCH1 (notch receptor 1)
- GDF15 (growth differentiation factor 15)
- TNFRSF10B (TNF receptor superfamily member 10b)
- H2BC5 (H2B clustered histone 5)
- FDXR (ferredoxin reductase)
- RPS27L (ribosomal protein S27 like)
- H2BC12L (H2B clustered histone 12 like)
- ASNS (asparagine synthetase (glutamine-hydrolyzing))
- RUNX3 (RUNX family transcription factor 3)
- CHAC1 (ChaC glutathione specific gamma-glutamylcyclotransferase 1)
- DYRK3 (dual specificity tyrosine phosphorylation regulated kinase 3)
- AMZ2 (archaelysin family metallopeptidase 2)
- PLAC8 (placenta associated 8)
- H2BC12 (H2B clustered histone 12)
- CXCL14 (C-X-C motif chemokine ligand 14)
- TRIM22 (tripartite motif containing 22)
- ENDOD1 (endonuclease domain containing 1)
- SESN1 (sestrin 1)
- ZMAT3 (zinc finger matrin-type 3)
- CX3CR1 (C-X3-C motif chemokine receptor 1)
- IGHM (immunoglobulin heavy constant mu)
- S100A9 (S100 calcium binding protein A9)
- PMAIP1 (phorbol-12-myristate-13-acetate-induced protein 1)
- YBX3 (Y-box binding protein 3)
- S100A8 (S100 calcium binding protein A8)
- GADD45A (growth arrest and DNA damage inducible alpha)
- PTN (pleiotrophin)
- TRD (T cell receptor delta locus)
- IER5 (immediate early response 5)
- DDB2 (damage specific DNA binding protein 2)
- CCL4 (C-C motif chemokine ligand 4)
- KRT23 (keratin 23)
- CD8A (CD8 subunit alpha)
- CDC42EP3 (CDC42 effector protein 3)
- IFI27 (interferon alpha inducible protein 27)
- TMT1A (thiol methyltransferase 1A)
- SERPINI1 (serpin family I member 1)
- FAS (Fas cell surface death receptor)
- CDKN1A (cyclin dependent kinase inhibitor 1A)

Down-regulated or lower (82):
- ADAMTS1 (ADAM metallopeptidase with thrombospondin type 1 motif 1)
- ADD3 (adducin 3)
- AK4 (adenylate kinase 4)
- AKAP12 (A-kinase anchoring protein 12)
- AKR1B10 (aldo-keto reductase family 1 member B10)
- AKR1C3 (aldo-keto reductase family 1 member C3)
- ANXA6 (annexin A6)
- BICC1 (BicC family RNA binding protein 1)
- CALD1 (caldesmon 1)
- CCL2 (C-C motif chemokine ligand 2)
- CD24 (CD24 molecule)
- CDH2 (cadherin 2)
- CLU (clusterin)
- COL18A1 (collagen type XVIII alpha 1 chain)
- COL5A2 (collagen type V alpha 2 chain)
- COLEC12 (collectin subfamily member 12)
- CRIP2 (cysteine rich protein 2)
- DAPK1 (death associated protein kinase 1)
- DHCR24 (24-dehydrocholesterol reductase)
- DHCR7 (7-dehydrocholesterol reductase)
- DPYSL2 (dihydropyrimidinase like 2)
- DPYSL3 (dihydropyrimidinase like 3)
- EXT1 (exostosin glycosyltransferase 1)
- FADS1 (fatty acid desaturase 1)
- FBN1 (fibrillin 1)
- FGG (fibrinogen gamma chain)
- FHL1 (four and a half LIM domains 1)
- FN1 (fibronectin 1)
- FZD7 (frizzled class receptor 7)
- GSTM3 (glutathione S-transferase mu 3)
- HMGCR (3-hydroxy-3-methylglutaryl-CoA reductase)
- HMGCS1 (3-hydroxy-3-methylglutaryl-CoA synthase 1)
- IGF2BP3 (insulin like growth factor 2 mRNA binding protein 3)
- IGFBP4 (insulin like growth factor binding protein 4)
- IGFBP5 (insulin like growth factor binding protein 5)
- IL1R1 (interleukin 1 receptor type 1)
- IL6ST (interleukin 6 cytokine family signal transducer)
- INSIG1 (insulin induced gene 1)
- KLF6 (KLF transcription factor 6)
- KRT19 (keratin 19)
- KRT7 (keratin 7)
- L1CAM (L1 cell adhesion molecule)
- LDLR (low density lipoprotein receptor)
- LXN (latexin)
- MGP (matrix Gla protein)
- MSH6 (mutS homolog 6)
- MSLN (mesothelin)
- MSMO1 (methylsterol monooxygenase 1)
- MT1M (metallothionein 1M)
- MYH10 (myosin heavy chain 10)
- NAMPT (nicotinamide phosphoribosyltransferase)
- NFIB (nuclear factor I B)
- NID2 (nidogen 2)
- NREP (neuronal regeneration related protein)
- NRP1 (neuropilin 1)
- PALLD (palladin, cytoskeletal associated protein)
- PGD (phosphogluconate dehydrogenase)
- PLA2G2A (phospholipase A2 group IIA)
- PLAT (plasminogen activator, tissue type)
- PLOD2 (procollagen-lysine,2-oxoglutarate 5-dioxygenase 2)
- PLSCR4 (phospholipid scramblase 4)
- PNMA2 (PNMA family member 2)
- PVALB (parvalbumin)
- RARRES1 (retinoic acid receptor responder 1)
- SCD (stearoyl-CoA desaturase)
- SEMA3C (semaphorin 3C)
- SFRP1 (secreted frizzled related protein 1)
- SLC39A14 (solute carrier family 39 member 14)
- SLCO1B3 (solute carrier organic anion transporter family member 1B3)
- SRPX (sushi repeat containing protein X-linked)
- SVIL (supervillin)
- TBC1D4 (TBC1 domain family member 4)
- TFPI (tissue factor pathway inhibitor)
- TGM2 (transglutaminase 2)
- TM4SF1 (transmembrane 4 L six family member 1)
- TSPAN4 (tetraspanin 4)
- TUBB2A (tubulin beta 2A class IIa)
- TUBB6 (tubulin beta 6 class V)
- TYRP1 (tyrosinase related protein 1)
- VCAN (versican)
- VCL (vinculin)
- ZBTB18 (zinc finger and BTB domain containing 18)

Gene set: LJP005 HA1E 24H-PF-477736-0.37
